Chlorphensin
Homo sapiens, Enrichr library LINCS L1000 Chem Pert Consensus Sigs

Set type: genes differentially expressed after treatment with a drug or compound
Resource: https://maayanlab.cloud/sigcom-lincs/#/Download

Up-regulated or higher (245):
HERC5, AQP3, IRF8, CTSH, CD48, ITGB2, IFIT3, ISOC1, CHST2, PITX2, HOXB7, IFI44, PDZK1IP1, CIAPIN1, OLR1, TIAM1, ZNF22, PLEKHA5, AKAP7, MMP7, ACSL5, TSPAN8, LYPD1, RRAS2, SLC14A1,
PTCH1, NMT2, AMIGO2, OAS2, RSAD2, TNFSF10, HOXC10, SLC3A1, LTB, IFIT5, LPXN, WNT5A, HAVCR1, IFIT1, ITK, VCAM1, VEGFA, NAGK, SDC4, IFI27, NRIP1, ADH5, DAPK1, ACP5, SAMSN1,
TLE4, IFI44L, C1R, BST2, ADIRF, GPR183, HILPDA, ADCY7, REG3A, DOCK10, ID1, CALML5, ELF3, ID4, KMO, KLRB1, HMG20B, IFI6, TRIM22, GATM, LY6E, TNFRSF21, CHAC1, RRS1, ALDH2,
MX1, OLFML3, GLIPR1, GZMH, PLBD1, SLC2A1, MCOLN1, GZMK, LACTB2, PRF1, UXS1, UPP1, SGCB, SLC4A4, GGH, TRIP6, GPR65, CHEK1, SMAD6, TSC22D1, ITGA6, JAM3, IFITM1, PPP2R1B, BCHE,
RAD54B, LGALS3BP, KLRK1, SYNE2, SLC7A5, BIN1, GZMB, ATG3, DPP4, CXCL11, CHP1, AOC1, PGAM1, LPL, CCL5, SUSD5, EPHB2, PAPSS2, TMX4, TMEM14A, BMP2, GCC2, SRGN, IL32, TMPO,
NPR2, ABCG1, FABP6, CDC20, ALOX5AP, P3H2, CDK6, CD81, BCL2A1, ERAP2, JCHAIN, NUSAP1, GNG11, LEFTY1, SCN3A, CEP55, PSAT1, ISG15, HMGN3, CDC25B, BIRC3, GBP1, DENR, KLRF1, RXRA,
HPGD, ADAM10, UGT2B17, FXYD2, BMPR1A, MAP4K4, MCM5, PRUNE2, REXO2, AP2M1, DNAJA3, LMNB1, RBM34, LGALS1, LAPTM4B, CD69, ERP29, MELK, ERGIC2, HERC6, RGS2, OAS3, STK32B, TFPI2, LGALS8,
TNFRSF11B, NREP, PBLD, CCR7, STAT4, G0S2, PRDX4, APOBEC3G, ITPR3, CD8A, KIF20A, IL13RA2, DKK1, BEX3, MYBL1, GALNT12, CRYAB, CCN3, ATP8A1, PRKCA, HAPLN1, HSPA8, HSPB8, NECTIN3, IL7R,
NKG7, CD3D, ABL1, USP18, GMPR, GNLY, TGM2, OPTN, INTS3, PWP1, PTPN22, GSPT2, ABCA8, MEX3D, LEF1, CD1E, CD6, CD2, CTSW, PMM1, WIF1, APOBEC3B, CASP8, IFI30, CRYBG1,
CD1D, CADM1, ZNF124, MCM6, ITGA3, TRAT1, CNPY3, USP6NL, RADX, CHRDL1, OAS1, SALL1, FKBP11, MX2, COG2, PRPF4, PGGHG, NDC80, CTNND1, GZMA

Down-regulated or lower (247):
CITED1 F5 GREB1 RBM47 ANXA3 MEIS1 TES ENTPD1 ASPN NSDHL LYN PLAT MAP7 CLC WIPI1 CYP51A1 ACSL3 PLXNC1 FAP AZGP1 DDIT4 ZFP36 CAST CHL1 KRT6A
OXA1L GAL PRKAR2B COL10A1 LHFPL6 CDK14 MSMO1 LTBP2 MBD2 FAM53C RRAGD MPZL2 AFP DLK1 NEU1 ROBO1 ACTA2 SERPINA3 CCND2 TF AHSG ZNF423 GREM1 SLC24A3 SEC14L1
STX3 DHCR24 GNAS SLC31A2 KRT15 KRT5 RGS5 SERPINB5 PEG10 MTUS1 DNAJC6 PRTN3 KLF6 MYH11 WASF1 RNASE3 TFF1 LTF COL4A5 SGK1 ALB GPD1L AREG NDUFB1 ELOVL2
PEG3 CLTB CRISP3 LEPROT TCF4 FKBP5 IDI1 KLK6 TBC1D9 CSTB ASAP2 CLIC4 INSR TUBB6 MKNK2 MSMB ELANE MAPK6 APOA2 CYP1B1 DSP YBX3 RRAGC GUCY1A1 TMT1A
LXN SERPINF1 AEBP1 GPNMB XPNPEP1 SKAP2 KLK7 TFAP2C PNMA8A IER5 ICA1 ACTN1 SUSD6 TIMP3 S100A9 BTG3 GULP1 AKR1B10 FASN PDK4 SCRIB ADAP1 INSIG1 SLIT2 RGCC
SRPX TACSTD2 FGF13 KIF1B AK4 CPE P2RX5 PSCA RDH11 MEIS2 SPARCL1 ATP6V1D MXRA5 KRT6B PLPBP ITIH2 PPP1R15A BIK BASP1 CD36 ARPP19 APOB KHDRBS3 NBEA S100P
F13A1 HMOX1 CCDC86 KLK5 CDKN1A ITPR1 FOXC1 PDGFRL SELENOP TSC22D3 PALLD FABP4 DHCR7 MAGEA3 ABAT FST MFAP5 SQLE HMGCS1 S100A14 MPV17 MPO COL11A1 CCNL1 KIAA0040
ZBTB16 LGALS4 VAT1 COL15A1 CNOT4 ABHD3 IGFBP5 HSD17B2 GCH1 NR2F2 SFRP4 BRD2 PYCARD MAFB PER1 CXCL8 DEFA4 OAT APOH RSRP1 GPC3 PODXL ALDH1A1 MAPT CD163
MAFG SCGB2A2 JAG1 SLC16A6 NUAK1 AKR1C1 LGALS3 GLUL CXADR GAS1 FGG LRRC15 AHNAK2 DHRS9 CAMP AKR1C2 MYB THBS2 KRT23 NID2 LMO2 PDE8B ATP6V0B IQGAP2 DPYSL3
SLC27A2 SLC17A5 CDS1 HHEX PELI1 TRPS1 IARS2 NFIB ADD3 PLAGL2 EFNB2 PRG2 AHNAK SAMD4A GOLGA8A MAP1LC3B COBL SPRY1 NT5DC2 CILP LAMTOR3 CPS1
